# MGS1114 Murine C2C12 myoblast tetracycline induced integrin alpha 7 v control GSE8312

Organism: Mus musculus
Source: Enrichr library SysMyo Muscle Gene Sets
Set type: genes differentially expressed in disease samples or models against controls
Resource: http://sys-myo.rhcloud.com/

Down-regulated or lower (80):
Map7d1 Birc5 Polr2m 1810013D15Rik Apln Rims2 Alg2 Ppp1r13l Map2k3 Elovl6 Hes1 Arl6ip5 Prrg4 Ccdc137 Nmbr Septin9 Adra1b Iqsec3 Crybb1 Batf2 Slc22a12 Fen1 Hyou1 Chrna1 Rpl18
Gjb3 Mrpl20 Jsrp1 Muc17 Arhgdia Polr2d 5430416N02Rik Nmu Mrpl34 Ube2g2 Irf1 Cd72 Nherf4 Wnt10a Slc35a4 Pla2g10 Angptl4 Gpr162 Errfi1 Sqle Gm19589 1700065I16Rik Dhcr24 Dmac1 Cdc20
Golga7b Rpl36a Mtap Lce1i Sec61a1 Arf1 Krtap3-1 Rassf1 Spdye4a Acat2 Klhl25 Klc3 Sema7a 4930558K02Rik Stard4 Nsdhl Acsm3 Itpa Egr1 Eif6 Kcnk2 Tnfrsf12a Pin1 Elof1 Cyp51
Aurka Ssna1 Dynap Ldlr Tas1r2

Study: GSE8312
